# CPC005 HCC515 6H-hydrocortisone acetate-10.0

Organism: Homo sapiens
Source: Enrichr library LINCS L1000 Chem Pert
Set type: genes differentially expressed after treatment with a drug or compound
Resource: https://clue.io/

Up-regulated or higher (87):
- ABCE1 (ATP binding cassette subfamily E member 1)
- ABHD2 (abhydrolase domain containing 2, acylglycerol lipase)
- ACTL7A (actin like 7A)
- ADGRG1 (adhesion G protein-coupled receptor G1)
- ADRA1A (adrenoceptor alpha 1A)
- AK2 (adenylate kinase 2)
- AKAP13 (A-kinase anchoring protein 13)
- ALDH6A1 (aldehyde dehydrogenase 6 family member A1)
- ANAPC5 (anaphase promoting complex subunit 5)
- AOX1 (aldehyde oxidase 1)
- APBA1 (amyloid beta precursor protein binding family A member 1)
- APOA1 (apolipoprotein A1)
- APOBEC3A (apolipoprotein B mRNA editing enzyme catalytic subunit 3A)
- ARFIP1 (ARF interacting protein 1)
- ARID5B (AT-rich interaction domain 5B)
- ARIH1 (ariadne RBR E3 ubiquitin protein ligase 1)
- ATF7IP (activating transcription factor 7 interacting protein)
- BMP10 (bone morphogenetic protein 10)
- BRAP (BRCA1 associated protein)
- BRCA1 (BRCA1 DNA repair associated)
- BRD3OS (BRD3 opposite strand)
- BTBD2 (BTB domain containing 2)
- C11orf71 (chromosome 11 open reading frame 71)
- C1orf35 (chromosome 1 open reading frame 35)
- CCDC59 (coiled-coil domain containing 59)
- CD63 (CD63 molecule)
- CENPN (centromere protein N)
- CERS4 (ceramide synthase 4)
- CLCNKB (chloride voltage-gated channel Kb)
- CLDN15 (claudin 15)
- CLN5 (CLN5 lysosomal BMP synthase)
- CNOT3 (CCR4-NOT transcription complex subunit 3)
- CNOT8 (CCR4-NOT transcription complex subunit 8)
- COL4A3 (collagen type IV alpha 3 chain)
- COQ8A (coenzyme Q8A)
- CREBBP (CREB binding lysine acetyltransferase)
- CST6 (cystatin E/M)
- CTRB2 (chymotrypsinogen B2)
- CYP1A2 (cytochrome P450 family 1 subfamily A member 2)
- CYP51A1 (cytochrome P450 family 51 subfamily A member 1)
- DMWD (DM1 locus, WD repeat containing)
- DNAJA2 (DnaJ heat shock protein family (Hsp40) member A2)
- EDA (ectodysplasin A)
- EDEM2 (ER degradation enhancing alpha-mannosidase like protein 2)
- EHD2 (EH domain containing 2)
- EPOR (erythropoietin receptor)
- EPS15 (epidermal growth factor receptor pathway substrate 15)
- ERG (ETS transcription factor ERG)
- ETF1 (eukaryotic translation termination factor 1)
- FAH (fumarylacetoacetate hydrolase)
- FRZB (frizzled related protein)
- FSD1 (fibronectin type III and SPRY domain containing 1)
- GAPDH (glyceraldehyde-3-phosphate dehydrogenase)
- GNAQ (G protein subunit alpha q)
- GNL3L (G protein nucleolar 3 like)
- IFI44L (interferon induced protein 44 like)
- IFNA2 (interferon alpha 2)
- IFT81 (intraflagellar transport 81)
- IL16 (interleukin 16)
- IL21R (interleukin 21 receptor)
- IL27RA (interleukin 27 receptor subunit alpha)
- ITGB4 (integrin subunit beta 4)
- KAT7 (lysine acetyltransferase 7)
- KCNF1 (potassium voltage-gated channel modifier subfamily F member 1)
- KHDRBS3 (KH RNA binding domain containing, signal transduction associated 3)
- LAP3 (leucine aminopeptidase 3)
- LBP (lipopolysaccharide binding protein)
- LEPR (leptin receptor)
- LGI1 (leucine rich glioma inactivated 1)
- ME2 (malic enzyme 2)
- MTERF3 (mitochondrial transcription termination factor 3)
- NOL3 (nucleolar protein 3)
- NPHP4 (nephrocystin 4)
- NRG1 (neuregulin 1)
- OR10J1 (olfactory receptor family 10 subfamily J member 1)
- PHKB (phosphorylase kinase regulatory subunit beta)
- PPP1R12B (protein phosphatase 1 regulatory subunit 12B)
- PPP1R17 (protein phosphatase 1 regulatory subunit 17)
- PRCP (prolylcarboxypeptidase)
- PRY (PTPN13 like Y-linked)
- RABEPK (Rab9 effector protein with kelch motifs)
- RASGRF1 (Ras protein specific guanine nucleotide releasing factor 1)
- RRN3 (RNA polymerase I transcription factor RRN3)
- SLC14A2 (solute carrier family 14 member 2)
- TRIM13 (tripartite motif containing 13)
- WIPF2 (WAS/WASL interacting protein family member 2)
- ZNF148 (zinc finger protein 148)

Down-regulated or lower (43):
- TFAP2A (transcription factor AP-2 alpha)
- CDHR1 (cadherin related family member 1)
- SGCB (sarcoglycan beta)
- F8 (coagulation factor VIII)
- COL6A2 (collagen type VI alpha 2 chain)
- SPPL2B (signal peptide peptidase like 2B)
- GRN (granulin precursor)
- CD164 (CD164 molecule)
- ERLIN1 (ER lipid raft associated 1)
- BTN2A2 (butyrophilin subfamily 2 member A2)
- LLPH (LLP homolog, long-term synaptic facilitation factor)
- ALDH1A2 (aldehyde dehydrogenase 1 family member A2)
- AMACR (alpha-methylacyl-CoA racemase)
- CASS4 (Cas scaffold protein family member 4)
- HDGFL3 (HDGF like 3)
- ARHGAP26 (Rho GTPase activating protein 26)
- SYK (spleen associated tyrosine kinase)
- TRIB3 (tribbles pseudokinase 3)
- AKR1A1 (aldo-keto reductase family 1 member A1)
- CDK16 (cyclin dependent kinase 16)
- CALU (calumenin)
- ZNF862 (zinc finger protein 862)
- RECK (reversion inducing cysteine rich protein with kazal motifs)
- ARHGAP19 (Rho GTPase activating protein 19)
- SH3BP5 (SH3 domain binding protein 5)
- HDC (histidine decarboxylase)
- FAM149B1 (family with sequence similarity 149 member B1)
- AKIRIN2-AS1
- NALF2 (NALCN channel auxiliary factor 2)
- ASPH (aspartate beta-hydroxylase)
- GNL3L (G protein nucleolar 3 like)
- RADX (RPA1 related single stranded DNA binding protein, X-linked)
- HCG4B (HLA complex group 4B)
- BTD (biotinidase)
- DOCK5 (dedicator of cytokinesis 5)
- DPT (dermatopontin)
- ATG12 (autophagy related 12)
- BHLHE40 (basic helix-loop-helix family member e40)
- CCDC40 (coiled-coil domain 40 molecular ruler complex subunit)
- ATP6V0A1 (ATPase H+ transporting V0 subunit a1)
- ADCY2 (adenylate cyclase 2)
- GABRR2 (gamma-aminobutyric acid type A receptor subunit rho2)
- CILP (cartilage intermediate layer protein)
